Organism: Homo sapiens
Source: Harmonizome dataset Tahoe Therapeutics Tahoe 100M Perturbation Atlas
Set type: drug perturbation
Association: gene-drug perturbation associations by differential expression of gene following drug perturbation
Measurement: gene expression by RNA-seq

Increased expression (100):
- EZR (ezrin)
- SLC38A2 (solute carrier family 38 member 2)
- ECT2 (epithelial cell transforming 2)
- HSP90B1 (heat shock protein 90 beta family member 1)
- GBE1 (1,4-alpha-glucan branching enzyme 1)
- HSPA5 (heat shock protein family A (Hsp70) member 5)
- CAMTA1 (calmodulin binding transcription activator 1)
- RBPJ (recombination signal binding protein for immunoglobulin kappa J region)
- ENO1 (enolase 1)
- TXNRD1 (thioredoxin reductase 1)
- CENPF (centromere protein F)
- NBAS (NBAS subunit of NRZ tethering complex)
- GOLGA4 (golgin A4)
- ADAM10 (ADAM metallopeptidase domain 10)
- MKI67 (marker of proliferation Ki-67)
- UBC (ubiquitin C)
- ELOVL5 (ELOVL fatty acid elongase 5)
- CRIM1 (cysteine rich transmembrane BMP regulator 1)
- LOC112694756 (uncharaterized LOC112694756)
- ZCCHC7 (zinc finger CCHC-type containing 7)
- NUP58 (nucleoporin 58)
- AGAP1 (ArfGAP with GTPase domain, ankyrin repeat and PH domain 1)
- RBM39 (RNA binding motif protein 39)
- HSP90AB1 (heat shock protein 90 alpha family class B member 1)
- TOP2A (DNA topoisomerase II alpha)
- ITGB1 (integrin subunit beta 1)
- RTN4 (reticulon 4)
- CALU (calumenin)
- EEF1A1 (eukaryotic translation elongation factor 1 alpha 1)
- HSPA8 (heat shock protein family A (Hsp70) member 8)
- SOX6 (SRY-box transcription factor 6)
- ANLN (anillin, actin binding protein)
- CNOT1 (CCR4-NOT transcription complex subunit 1)
- SEC31A (SEC31 homolog A, COPII component)
- DSCAM (DS cell adhesion molecule)
- QKI (QKI, KH domain containing RNA binding)
- TPX2 (TPX2 microtubule nucleation factor)
- BMP2K (BMP2 inducible kinase)
- DYRK1A (dual specificity tyrosine phosphorylation regulated kinase 1A)
- HNRNPA2B1 (heterogeneous nuclear ribonucleoprotein A2/B1)
- KDM3A (lysine demethylase 3A)
- COPA (coat protein complex I subunit alpha)
- ANXA1 (annexin A1)
- HJURP (Holliday junction recognition protein)
- ZFAND3 (zinc finger AN1-type containing 3)
- SRRM2 (serine/arginine repetitive matrix 2)
- RPS6KC1 (ribosomal protein S6 kinase C1)
- FNDC3B (fibronectin type III domain containing 3B)
- TMF1 (TATA element modulatory factor 1)
- KIF5B (kinesin family member 5B)
- XRCC5 (X-ray repair cross complementing 5)
- CKAP5 (cytoskeleton associated protein 5)
- CNOT6L (CCR4-NOT transcription complex subunit 6 like)
- APP (amyloid beta precursor protein)
- SRP54 (signal recognition particle 54)
- BIRC6 (baculoviral IAP repeat containing 6)
- AHNAK (AHNAK nucleoprotein)
- MYOF (myoferlin)
- TM9SF3 (transmembrane 9 superfamily member 3)
- CCNY (cyclin Y)
- COPB1 (coat protein complex I subunit beta 1)
- SMCHD1 (structural maintenance of chromosomes flexible hinge domain containing 1)
- WDR43 (WD repeat domain 43)
- HNRNPU (heterogeneous nuclear ribonucleoprotein U)
- BNIP3L (BCL2 interacting protein 3 like)
- COG6 (component of oligomeric golgi complex 6)
- ERO1A (endoplasmic reticulum oxidoreductase 1 alpha)
- FXR1 (FMR1 autosomal homolog 1)
- PTK2 (protein tyrosine kinase 2)
- RCOR1 (REST corepressor 1)
- HIVEP2 (HIVEP zinc finger 2)
- SUCO (SUN domain containing ossification factor)
- TPD52 (tumor protein D52)
- DIAPH3 (diaphanous related formin 3)
- HDLBP (high density lipoprotein binding protein)
- PARD3 (par-3 family cell polarity regulator)
- ZMYM2 (zinc finger MYM-type containing 2)
- SCD (stearoyl-CoA desaturase)
- YAP1 (Yes1 associated transcriptional regulator)
- ATP1B3 (ATPase Na+/K+ transporting subunit beta 3)
- DDX3Y (DEAD-box helicase 3 Y-linked)
- ARL6IP1 (ARL6 interacting reticulophagy regulator 1)
- EML4 (EMAP like 4)
- ENO2 (enolase 2)
- SMNDC1 (survival motor neuron domain containing 1)
- PICALM (phosphatidylinositol binding clathrin assembly protein)
- HM13 (histocompatibility minor 13)
- ZNF644 (zinc finger protein 644)
- DIAPH1 (diaphanous related formin 1)
- TENT4A (terminal nucleotidyltransferase 4A)
- NUP153 (nucleoporin 153)
- EEF2 (eukaryotic translation elongation factor 2)
- COG5 (component of oligomeric golgi complex 5)
- P4HA1 (prolyl 4-hydroxylase subunit alpha 1)
- CDK5RAP2 (CDK5 regulatory subunit associated protein 2)
- CPED1 (cadherin like and PC-esterase domain containing 1)
- PIBF1 (progesterone immunomodulatory binding factor 1)
- TBL1XR1 (TBL1X/Y related 1)
- SMC4 (structural maintenance of chromosomes 4)
- GPR107 (G protein-coupled receptor 107)

Decreased expression (100):
- PTMA (prothymosin alpha)
- RPS6 (ribosomal protein S6)
- GAPDH (glyceraldehyde-3-phosphate dehydrogenase)
- TPT1 (tumor protein, translationally-controlled 1)
- VCL (vinculin)
- RPL35A (ribosomal protein L35a)
- RBMS3 (RNA binding motif single stranded interacting protein 3)
- FOXP1 (forkhead box P1)
- RPLP1 (ribosomal protein lateral stalk subunit P1)
- SQSTM1 (sequestosome 1)
- RPS19 (ribosomal protein S19)
- TMSB10 (thymosin beta 10)
- RPS8 (ribosomal protein S8)
- NFAT5 (nuclear factor of activated T cells 5)
- RAB7A (RAB7A, member RAS oncogene family)
- STAT1 (signal transducer and activator of transcription 1)
- IMMP2L (inner mitochondrial membrane peptidase subunit 2)
- RPLP2 (ribosomal protein lateral stalk subunit P2)
- RPL19 (ribosomal protein L19)
- RPL12 (ribosomal protein L12)
- HDAC9 (histone deacetylase 9)
- RPLP0 (ribosomal protein lateral stalk subunit P0)
- RPL9 (ribosomal protein L9)
- SERPINB1 (serpin family B member 1)
- S100A4 (S100 calcium binding protein A4)
- RPL11 (ribosomal protein L11)
- RPS13 (ribosomal protein S13)
- RPS23 (ribosomal protein S23)
- RPL34 (ribosomal protein L34)
- B2M (beta-2-microglobulin)
- GADD45B (growth arrest and DNA damage inducible beta)
- ZMYND8 (zinc finger MYND-type containing 8)
- PPP3CA (protein phosphatase 3 catalytic subunit alpha)
- RPS29 (ribosomal protein S29)
- MT2A (metallothionein 2A)
- RPL36 (ribosomal protein L36)
- RPS12 (ribosomal protein S12)
- NFE2L2 (NFE2 like bZIP transcription factor 2)
- RPL23 (ribosomal protein L23)
- PRDX2 (peroxiredoxin 2)
- EIF1 (eukaryotic translation initiation factor 1)
- PFN1 (profilin 1)
- ACTG1 (actin gamma 1)
- S100A6 (S100 calcium binding protein A6)
- RPS16 (ribosomal protein S16)
- PDGFC (platelet derived growth factor C)
- PDE4B (phosphodiesterase 4B)
- FHIT (fragile histidine triad diadenosine triphosphatase)
- EIF2AK2 (eukaryotic translation initiation factor 2 alpha kinase 2)
- RPL7A (ribosomal protein L7a)
- TNFRSF11B (TNF receptor superfamily member 11b)
- HLA-B (major histocompatibility complex, class I, B)
- RPL37A (ribosomal protein L37a)
- RPL30 (ribosomal protein L30)
- S100A9 (S100 calcium binding protein A9)
- ANK2 (ankyrin 2)
- RPL31 (ribosomal protein L31)
- RPL32 (ribosomal protein L32)
- RPS25 (ribosomal protein S25)
- RPL28 (ribosomal protein L28)
- RPS14 (ribosomal protein S14)
- ENOX1 (ecto-NOX disulfide-thiol exchanger 1)
- DOCK3 (dedicator of cytokinesis 3)
- ZNFX1 (zinc finger NFX1-type containing 1)
- RPS21 (ribosomal protein S21)
- LOC102724023 (glutamine amidotransferase class 1 domain containing 3B)
- GCNT1 (glucosaminyl (N-acetyl) transferase 1)
- PARP14 (poly(ADP-ribose) polymerase family member 14)
- RPL26 (ribosomal protein L26)
- TXNIP (thioredoxin interacting protein)
- SON (SON DNA and RNA binding protein)
- RAD51B (RAD51 paralog B)
- IFI16 (interferon gamma inducible protein 16)
- IFI6 (interferon alpha inducible protein 6)
- RPS15 (ribosomal protein S15)
- RACK1 (receptor for activated C kinase 1)
- RPS27 (ribosomal protein S27)
- TBC1D5 (TBC1 domain family member 5)
- RIGI (RNA sensor RIG-I)
- TMSB4X (thymosin beta 4 X-linked)
- VIM (vimentin)
- RPS17 (ribosomal protein S17)
- RPL35 (ribosomal protein L35)
- ARL4C (ARF like GTPase 4C)
- HSPB1 (heat shock protein family B (small) member 1)
- PHLDA1 (pleckstrin homology like domain family A member 1)
- PIWIL1 (piwi like RNA-mediated gene silencing 1)
- GLI3 (GLI family zinc finger 3)
- PPP1R9A (protein phosphatase 1 regulatory subunit 9A)
- SSBP2 (single stranded DNA binding protein 2)
- BPTF (bromodomain PHD finger transcription factor)
- RPL38 (ribosomal protein L38)
- RBFOX1 (RNA binding fox-1 homolog 1)
- BBS9 (Bardet-Biedl syndrome 9)
- CALM1 (calmodulin 1)
- GPHN (gephyrin)
- CITED2 (Cbp/p300 interacting transactivator with ED-rich tail 2)
- RPS20 (ribosomal protein S20)
- CAMKMT (calmodulin-lysine N-methyltransferase)
- UQCRB (ubiquinol-cytochrome c reductase binding protein)

Set: Digitoxin_SNU-1
Digitoxin perturbation in SNU-1 cell line (Tahoe Therapeutics)
